Genes Down-Regulated In Expression In Quadriceps Muscle Of HSALR 20B Myotonic Dystrophy Mice GSE38962
Mus musculus, Enrichr library HDSigDB Mouse 2021

Study: GSE38962
Set type: gene signatures collected for Huntington's disease research
Resource: https://www.hdinhd.org/

Genes (492):
Slc16a8, Prmt7, Vim, Gid4, Plcd4, B4galt7, Bmp1, Twist1, Trip6, Rbbp7, Ubxn2a, Ebf2, Topbp1, Hnrnph1, Mgst2, Pbdc1, Rarres2, Sumo3, Mfap5, Abcf2, Nr1h2, Cept1, Mmp9, Tspan14, Eln,
Pdlim2, Bnip3l, Plekhb1, Cdh8, Ppp1r11, Scara5, Anxa3, Fundc1, Syngr1, Slc35b1, Tnip1, Clu, Trim45, Gtf3a, Pou2f2, Rbm48, Arl3, Top1, Srsf3, Acvr2a, Bmper, Cabp1, Slc25a36, Cd300ld4, Tcea3,
Reep1, Jade1, Prr13, Sertad4, Slc1a3, Eif3h, Copb1, Fndc3b, Prelid1, Reep5, Slco2b1, Acot7, Gosr2, Irf9, Ralgps2, Tet3, Rxfp1, Rab3il1, Fam162a, Arsj, Slc10a4, Sirpa, Cp, Hoxc6, Aimp1,
Ank1, Acy3, Mmd, Pitpnm3, Rab6a, Itgb5, Tmod3, Vwf, Ifit2, Trappc13, Plac8, Polh, Igf1, Epha7, Mad2l1, Lpar6, Ccr5, Fbxo32, Asic3, Gnb1, Aldh3b1, Alg14, Upp1, Fhod1, C2cd2,
Nnmt, Polk, Tpst1, Sbds, Lat, Mff, Fgf10, Ano7, Sf3b1, Hpcal1, Lrp1, Lgi2, Ttyh1, Itgb4, Krabd3, Septin8, Kcnab1, Pcmtd1, Epn2, Cbr3, Agpat5, Tubg2, Ppm1m, Mzt1, Wdr70,
Gstm2, Leprotl1, Ncoa4, Gzmm, Ripk2, Tpm1, Gtf2f1, Edn1, Rnf182, Kcnf1, Fkbp1a, Ppp1r14a, Zcchc3, Gbp2b, Dtd1, Hsd17b7, C1qtnf1, Lpin1, Il16, Gmpr2, Rhoj, Hid1, Itga11, Angptl1, Foxp2,
Elovl5, Ccl25, Htra1, Cmtm7, Ksr1, Map1lc3b, Rala, Cmtm3, Nsdhl, Cma1, Gstp1, Kcnk13, Slco2a1, Apcdd1, Slc11a1, Cxcl12, Serinc2, Lgals9, Vgll4, Pomt1, P2rx6, Taf12, Pi16, Six6, Lamtor2,
Elk3, Mpg, Slc6a2, Galnt9, Aoc3, Slc13a3, Hexim1, Trim40, Fbln2, Col25a1, Rbm6, Il33, Dnajc19, Adi1, Dnase1l2, Calm2, Lrrc49, Tmem134, Rmdn1, Eloc, Serbp1, Pfkp, Slc7a6os, Eif5a, Fah,
Pfn1, Ociad2, Pfkl, Klk8, Tmem33, Adgrg4, Ercc6l2, Vegfc, Ldb3, Igfbp4, Ostf1, Dhdh, Chmp2a, Tcf7l1, Bace2, Whr1, Cib2, B2m, Coro1b, Irf8, Ccdc25, Nae1, Phka1, Thumpd3, Sort1,
Csnk1d, Zdhhc3, Eif2s2, Apoe, Uck1, Crcp, Hnrnpm, Sytl2, Arfgap2, Dnajb2, Cyp20a1, Hoxd13, Serpine2, Mau2, Ramp2, Plvap, Gba2, Fcgrt, Slc25a11, Commd2, Gpatch11, Ldb2, Ntrk2, Rassf2, Acadm,
Asf1a, Ogn, Rnmt, Plcg2, Gorasp1, Lig1, Dcn, Avil, Entpd2, Sash1, Exd1, Usp8, Wdr54, Cops7a, Btbd9, Nid2, Scp2, Rhobtb2, Orc3, Fndc5, Ift20, Vti1a, Tab2, Cnn3, Usp18,
Clk4, Wnt4, Nlrc3, Smco3, Dkk3, Rps19, Srpx2, Slc4a4, Spata24, Cenps, Nudt10, Sdf4, Rgmb, Gstm7, Cryz, Cyp2e1, Timm21, Usp39, Actc1, Nid1, Cbfb, Cdkn2c, Dnaja1, Anapc16, Fbln1,
Mlf2, Cpa3, Rac3, Trub2, Aebp1, Adig, Rxrg, H2az1, Nipsnap1, Tcf25, Sdad1, Grn, Kmt5a, C2, Zmynd10, Cxcl14, Tmpo, Pacsin2, Angpt1, Tmem176a, Elovl1, Ddit4l, Ywhaq, Lgals3bp, Ccl11,
Lgals6, Ecsit, Krtap19-3, Clmp, Tiam1, Akr1a1, Lpar4, St6gal2, Lyar, Aldh1l2, Arhgef10l, Apod, Chp1, Serping1, Acbd4, Crispld2, Ccl19, Rnf144a, Tuba1a, Slc19a1, Dgcr6, Ppp2r2b, Csf1, Sncg, Sytl3,
Tpm3, Ppp1r1a, Msrb3, Mvb12b, Pmp22, Adgrd1, Lrrc24, Apoc1, Samd9l, Vamp1, Mdh1, Zhx1, Dpt, Mgst1, Skp1, Timm10b, F2rl3, Acin1, Nusap1, Nme4, Ankrd23, Mat2a, Podnl1, Marcks, Asns,
Mapk3, Sh3kbp1, Pclo, N4bp2l1, P4ha2, Slc34a1, Actn4, Igfbp5, Mxra8, Gopc, Gtf2ird1, Styx, Nudt4, Cat, Cenpx, Tgfbr2, Slc40a1, Kng2, Lta4h, Tipin, Mif4gd, Nme7, Hnrnpa1, Pnp, Mdh2,
Sec23a, Abca9, S1pr2, Ctsg, Ubtd2, Gdpd5, Cfd, Abhd8, Actrt2, Slc34a3, Mfng, Mrpl43, Homer1, Mon1a, Cd248, Ccdc124, Ovgp1, Ndrg1, Mrpl45, Sel1l, Ltbp4, Riok1, Cul4a, Atf5, Fignl1,
Hdac10, Pcsk1n, Pfkm, Tmem131, Grk5, Gpx3, Atp6v1g1, Cytl1, Xrcc2, Denr, Bdh2, Ascc1, Il1rl1, Pgap6, Nsun5, Rrp8, Mturn, Shisa5, Akap12, Vipr2, Saraf, Slc12a1, Nap1l1, Calm3, Pla1a,
Aff4, Ltk, Bet1, Wnt11, Etfdh, Ncbp3, Retsat, Fes, Cct3, Nav1, Irf1, Pdia5, Ugt2a2, Mgll, Rnf138rt1, Spc24, Mtap, Hoxc9, Celf2, Mars1, Oard1, Tspyl1, Tbc1d9, Ggta1, Morn3,
Fam78a, Nek8, Il4i1, Rs1, E2f6, Pllp, Med31, Cdnf, Hs3st1, Asb13, Il10rb, Nudt6, Cab39, Acaa2, Trim46, Gpc3, Cpne8
